BRD-K19431609
Homo sapiens, Harmonizome dataset LINCS L1000 CMAP Chemical Perturbation Consensus Signatures

Set type: small molecule perturbation
Association: gene-small molecule associations by differential expression of gene following small molecule perturbation
Measurement: gene expression by L1000 assay

Increased expression (7):
EPHB2, NAT2, CDX2, TBX2, NOX1, GPR52, BCL2L14

Decreased expression (9):
NUP85, WASHC4, LLGL2, PRKCH, MRPS16, GPRC5C, DAXX, GALNS, VDAC2
